Screen: Increased drug resistance in A-375, Vemurafenib 2 µM
Species: Homo sapiens
Database: BioGRID ORCS
Description: With the GECKOv2 library screened in the lentiGuide vector, 60 genes showed vemurafenib resistance (A-375 cells; STARS analysis at FDR < 10%).
Cells: A-375 (Melanoma Cell Line)
Setup: Drug Exposure, 14 Days, Vemurafenib 2 µM
Phenotype: response to chemicals
Library: GECKO v2 (CRISPRn, knockout, Cas9)
Format: Pool, positive selection
Genes scored: 2276
Analysis: STARS
Hit criterion: Score.2 (FDR) < 0.1
Study: Doench JG (2016), PMID 26780180

Hits (60):
- MED12 (mediator complex subunit 12): STARS Score 23.2
- NF2 (NF2, moesin-ezrin-radixin like (MERLIN) tumor suppressor): STARS Score 14
- TADA1 (transcriptional adaptor 1): STARS Score 13.4
- TADA2B (transcriptional adaptor 2B): STARS Score 12.3
- NF1 (neurofibromin 1): STARS Score 11.1
- TAOK1 (TAO kinase 1): STARS Score 11.1
- MED23 (mediator complex subunit 23): STARS Score 10.8
- CCNC (cyclin C): STARS Score 10.5
- TAF5L (TATA-box binding protein associated factor 5 like): STARS Score 10.1
- KEAP1 (kelch like ECH associated protein 1): STARS Score 9.29
- SUPT20H (SPT20 homolog, SAGA complex component): STARS Score 8.17
- CUL3 (cullin 3): STARS Score 8.12
- ZC3H15 (zinc finger CCCH-type containing 15): STARS Score 7.3
- UBE2F (ubiquitin conjugating enzyme E2 F (putative)): STARS Score 6.75
- MED15 (mediator complex subunit 15): STARS Score 6.61
- RBMY1A1 (RNA binding motif protein Y-linked family 1 member A1): STARS Score 6.45
- RBMY1B (RNA binding motif protein Y-linked family 1 member B): STARS Score 6.45
- MED13 (mediator complex subunit 13): STARS Score 6.32
- SGF29 (SAGA complex associated factor 29): STARS Score 6.28
- CAND1 (cullin associated and neddylation dissociated 1): STARS Score 6.05
- MED10 (mediator complex subunit 10): STARS Score 6
- DCUN1D3 (defective in cullin neddylation 1 domain containing 3): STARS Score 5.82
- RBMY1E (RNA binding motif protein Y-linked family 1 member E): STARS Score 5.37
- RBMY1D (RNA binding motif protein Y-linked family 1 member D): STARS Score 5.37
- RB1 (RB transcriptional corepressor 1): STARS Score 5.2
- TAF6L (TATA-box binding protein associated factor 6 like): STARS Score 5.16
- SRGAP2 (SLIT-ROBO Rho GTPase activating protein 2): STARS Score 5.08
- DIP2C (DIP2 acetate--CoA ligase C (putative)): STARS Score 5.05
- PGD (phosphogluconate dehydrogenase): STARS Score 5.01
- DRG1 (developmentally regulated GTP binding protein 1): STARS Score 5
- BBX (BBX high mobility group box domain containing): STARS Score 4.91
- PDCD10 (programmed cell death 10): STARS Score 4.91
- AMOTL2 (angiomotin like 2): STARS Score 4.86
- RALGAPA1 (Ral GTPase activating protein catalytic subunit alpha 1): STARS Score 4.86
- GNAS (GNAS complex locus): STARS Score 4.79
- MIR548F5 (microRNA 548f-5): STARS Score 4.71
- MIR4309 (microRNA 4309): STARS Score 4.67
- PRAG1 (PEAK1 related, kinase-activating pseudokinase 1): STARS Score 4.67
- ARFIP1 (ARF interacting protein 1): STARS Score 4.6
- RNF7 (ring finger protein 7): STARS Score 4.59
- MIR3144 (microRNA 3144): STARS Score 4.58
- TSPY3 (testis specific protein Y-linked 3): STARS Score 4.52
- TSPY1 (testis specific protein Y-linked 1): STARS Score 4.52
- TSPY4 (testis specific protein Y-linked 4): STARS Score 4.52
- TSPY8 (testis specific protein Y-linked 8): STARS Score 4.52
- KIRREL1 (kirre like nephrin family adhesion molecule 1): STARS Score 4.42
- ROCK2 (Rho associated coiled-coil containing protein kinase 2): STARS Score 4.4
- MIR15A (microRNA 15a): STARS Score 4.38
- MIR548S (microRNA 548s): STARS Score 4.36
- AFF1 (ALF transcription elongation factor 1): STARS Score 4.33
- MIR892B (microRNA 892b): STARS Score 4.31
- SRGAP2C (SLIT-ROBO Rho GTPase activating protein 2C): STARS Score 4.29
- SRGAP2B (SLIT-ROBO Rho GTPase activating protein 2B): STARS Score 4.29
- TP53 (tumor protein p53): STARS Score 4.27
- ADAM18 (ADAM metallopeptidase domain 18): STARS Score 4.25
- SUFU (SUFU negative regulator of hedgehog signaling): STARS Score 4.23
- KDM5D (lysine demethylase 5D): STARS Score 4.22
- MIR3140 (microRNA 3140): STARS Score 4.13
- MED19 (mediator complex subunit 19): STARS Score 4.09
- MIR7977 (microRNA 7977): STARS Score 4.05
